Set: CPC006 MCF7 6H-dl-pdmp-64.0
Species: Homo sapiens
Database: Enrichr library LINCS L1000 Chem Pert
Set type: genes differentially expressed after treatment with a drug or compound
Resource: https://clue.io/

Up-regulated or higher (69):
ADAM10, ADCYAP1, ADH5, AK2, AMACR, APOBEC3G, ARHGAP28, ASRGL1, ATAD2, ATRAID, BAHCC1, BATF, BCAT2, BHLHE40, BTBD2, BUB1, C2CD5, CA12, CACYBP, CARMIL1, CBLL1, CCDC144A, CCL25, CCR9, CD33,
CD40, CDC14B, CDC20, CDH3, CFH, CHN2, CIB2, CIZ1, CLEC4A, CLTA, COL1A1, COPZ2, CPNE6, CPS1, CYP2J2, CYSLTR2, DBP, DCC, DENR, DLEC1, DNMT3L, DSG2, EPN2, FAIM, FBXL12,
GDI2, GLP2R, GRID2, HEMK1, HESX1, HSD17B11, LSM14A, MARS1, MFSD1, NAXD, NOTCH1, PLS1, PRKAG2, PTK2B, SLC27A3, SNCA, SSBP2, TRIM13, ZP2

Down-regulated or lower (18):
ALDOA, BEX4, BNIP3, BTD, CADM4, CNOT4, DNAJC1, EED, FXYD7, HAVCR1, HOXB8, ITSN1, PUS7L, RFPL2, SESN1, SPINK2, TBC1D9, WASHC3
